STRADA
Homo sapiens, Harmonizome dataset CM4AI KOLF21J CRISPRi Gene Perturbation Atlas

STE20-related kinase adaptor alpha. The protein encoded by this gene contains a STE20-like kinase domain, but lacks several residues that are critical for catalytic activity, so it is termed a 'pseudokinase'. The protein forms a heterotrimeric complex with serine/threonine kinase 11 (STK11, also known as LKB1) and the scaffolding protein calcium binding protein 39 (CAB39, also known as MO25). The protein activates STK11 leading to the phosphorylation of both proteins and excluding STK11 from the nucleus. The protein is necessary for STK11-induced G1 cell cycle arrest. A mutation in this gene has been shown to result in polyhydramnios, megalencephaly, and symptomatic epilepsy (PMSE) syndrome. Multiple transcript variants encoding different isoforms have been found for this gene. Additional transcript variants have been described but their full-length nature is not known. [provided by RefSeq, Sep 2009] (NCBI Entrez Gene Database, 92335)

Set type: gene perturbation
Association: gene-gene perturbation associations by differential expression of gene A following perturbation of gene B
Measurement: gene expression by RNA-seq

Increased expression (254):
OPLAH, CYP26A1, SLC10A6, FCRLB, FCGR2A, TPPP, CXCL14, RSAD2, FETUB, KISS1, ABCD1, ALDH1A1, PREB, FABP12, UQCRB, B3GNT9, B3GALT2, RGPD1, CCDC170, SLC36A2, DPPA3, KCNA7, IFI6, CARD6, LRRIQ4,
SCN3B, DNAJC22, PRSS53, ZNF385C, OR2A25, ENPP6, SLC22A14, NPM1, SEMA6C, IZUMO1, SLC46A3, ADAMTS9, SLC6A3, SMARCD2, PLCXD3, FAM3D, IL4I1, ZNF780B, SRM, SNRPC, LIPA, CREBL2, SPINK1, NXPH4, ARHGEF10,
BRINP2, ANKRD16, ZNF791, ADAMTSL2, F7, PTGER2, FSCN1, TPMT, NQO1, SPNS2, MOGAT1, C11orf86, KCNMB4, ENOPH1, C1orf115, DCAF4L1, EPPIN, PCDHB8, UNC13C, RRAD, PROB1, MATK, NPSR1, ADH1A, PBOV1,
GLIS2, LOC107986837, RAB6D, NEMP2, CCN3, H1-6, CES4A, TMOD4, ARX, GK5, UBE4B, ACTA2, ASB11, C9orf43, PKD2L1, LOC122539214, DIPK2B, SLC71A2, COXFA4L3, OR9H1, C3orf85, TNS1-AS1, LOC122526780, H3C14, MUCL3,
CLEC20A, CATSPERZ, ELOA2, TEKTIP1, TAFA3, MUSTN1, COMMD1, TFF3, KLRF1, LYLDT1, LEF1, GZMM, TPTE, TLR8, NHLRC1, LRIT2, LYSMD1, OR8D4, CHRD, TEX101, CDX4, INSRR, PRR5, MYEOV, TTK,
XKRX, GCSAM, SERPING1, UGT2B4, GNB1L, HTR3E, DLK1, GDF7, GDF9, FRK, GJD4, PCDHA2, C17orf107, SLC52A3, SLC52A1, F2RL3, CLEC4C, EMP1, ENTPD3, CRHR1, ALOXE3, PRR23A, SERPINA5, VWA3B, LYL1,
JSRP1, TAS2R50, SLC25A52, SPTBN5, NPPA, APLNR, MRLN, RGS19, SLC13A2, KCNA6, CSTA, HEATR5A, GLOD5, NOX3, ISL2, SLC31A2, GPR61, CLEC4A, SEL1L2, DCT, RIBC1, GFY, HLA-B, GPR149, SERPINB3,
KCNA5, TTC22, SNAP91, SYNGR4, DMRT1, SVOP, UTS2R, PTPN20, SLCO2B1, LY96, ITGB7, DCTN2, TXNL1, AMN, TPPP2, FCRL4, BASP1, UPK1A, OCSTAMP, NWD1, BOLA3, RNASE1, TWIST1, HSPE1, TMEM184A,
TBL2, FANCD2OS, ASCL5, KIF19, VWC2L, EI24, NWD2, GPAT2, MYL3, DRGX, DLL4, WNT8B, IDUA, COQ9, CRYGB, OXT, RHO, BCR, CLEC14A, OR2B11, MPP3, CHRDL2, PSMD9, RP1, FGF17,
CHRM4, PXT1, ASIP, USP17L7, PARD6A, PAQR3, FZD1, IL12A, TCF21, TBPL2, ADGRF5, CYP2C19, ADRA1B, ANXA1, GPRC5D, DNAJB2, FOXP3, SHISA3, KCNH3, CETP, EGLN3, ASAH2, SDSL, EPOR, SYNE1,
FTH1, TMEM230, SARAF, FBXL3

Decreased expression (133):
STRADA RPS6KL1 C1QL1 CYP1B1 UST CYP39A1 LMBR1L VPS9D1 AKAP12 PROKR2 CDH6 TERF2IP CARD14 BTN3A3 ENPP1 ZMAT4 SBK2 CLU SPAM1 TXNDC9 CD164L2 ZNF554 GSG1 IRS4 BRINP3
SIRT2 OLFM2 FAM156A ZNF717 BMP8B CRMP1 MYRF PNMA6A GUCA1B SCARA5 NDUFS4 EFNB1 NFIB CRACD KNL1 WASHC2C MARCHF3 EEF1AKMT3 LARGE1 MARCHF10 FLACC1 CFAP157 H3C4 CCDC194 ST6GALNAC3
GPR37 UBN1 DNAI2 SLC4A10 TXLNG IFIT2 SLC12A6 MTFR1L POLD1 CABYR TEX9 ABHD14B KDM4B NBPF10 IGSF22 SPMIP8 FTCD NR1D1 APOC1 SH2D4A TMEM50A ATAD1 TCIRG1 TIGD6 EBLN2
CEBPA DNAH14 NSUN2 KRTAP5-11 EBF3 RPA4 CBX8 PARD3 CCNDBP1 ZNF835 CNRIP1 TBKBP1 MMAA RIMKLB C8orf34 NCR1 OR4D1 GDPD5 RASL11A MAP4 NRIP2 PCDHGA7 PITPNB NFATC2IP CLNK
PPP6R3 SGK2 KAT2A SUGP1 FAM110C SULT6B1 SBF2 MMP26 PTCD3 MCOLN3 MAD1L1 ADAMTS20 RPE MST1R PLA2G4A WDR72 GDPD1 ACKR4 ZNF214 MST1 TRPM2 LRRC39 MFN2 HTR4 CCDC160
POU3F1 TMEM160 TPCN1 ETFDH PIGN BACH1 BMPR1A MTHFS
